Organism: Homo sapiens
Source: Enrichr library LINCS L1000 Chem Pert
Set type: genes differentially expressed after treatment with a drug or compound
Resource: https://clue.io/

Up-regulated or higher (47):
- ADAR (adenosine deaminase RNA specific)
- AKAP13 (A-kinase anchoring protein 13)
- ANKRD12 (ankyrin repeat domain 12)
- AP1S1 (adaptor related protein complex 1 subunit sigma 1)
- APAF1 (apoptotic peptidase activating factor 1)
- ATF1 (activating transcription factor 1)
- AURKA (aurora kinase A)
- CACNB2 (calcium voltage-gated channel auxiliary subunit beta 2)
- CALM1 (calmodulin 1)
- CASKIN2 (CASK interacting protein 2)
- CCL5 (C-C motif chemokine ligand 5)
- CD80 (CD80 molecule)
- CDC14B (cell division cycle 14B)
- CEP68 (centrosomal protein 68)
- CHMP4A (charged multivesicular body protein 4A)
- CLU (clusterin)
- CSF2RA (colony stimulating factor 2 receptor subunit alpha)
- CTRL (chymotrypsin like)
- DDR1 (discoidin domain receptor tyrosine kinase 1)
- DPYD (dihydropyrimidine dehydrogenase)
- EHMT1 (euchromatic histone lysine methyltransferase 1)
- EIF1AX (eukaryotic translation initiation factor 1A X-linked)
- ENPP1 (ectonucleotide pyrophosphatase/phosphodiesterase 1)
- ENSA (endosulfine alpha)
- GCAT (glycine C-acetyltransferase)
- GYG2 (glycogenin 2)
- GYPA (glycophorin A (MNS blood group))
- GYS1 (glycogen synthase 1)
- HHEX (hematopoietically expressed homeobox)
- HNRNPH3 (heterogeneous nuclear ribonucleoprotein H3)
- IGHM (immunoglobulin heavy constant mu)
- ITCH (itchy E3 ubiquitin protein ligase)
- ITGA4 (integrin subunit alpha 4)
- JMJD7 (jumonji domain containing 7)
- KBTBD11 (kelch repeat and BTB domain containing 11)
- MIA2 (MIA SH3 domain ER export factor 2)
- MISP (mitotic spindle positioning)
- NAV2 (neuron navigator 2)
- NR0B1 (nuclear receptor subfamily 0 group B member 1)
- NR0B2 (nuclear receptor subfamily 0 group B member 2)
- OAT (ornithine aminotransferase)
- PRB1 (proline rich protein BstNI subfamily 1)
- PSMC6 (proteasome 26S subunit, ATPase 6)
- RAC2 (Rac family small GTPase 2)
- RRAGA (Ras related GTP binding A)
- TBC1D1 (TBC1 domain family member 1)
- ULK2 (unc-51 like autophagy activating kinase 2)

Down-regulated or lower (19):
- ALDH18A1 (aldehyde dehydrogenase 18 family member A1)
- ASMT (acetylserotonin O-methyltransferase)
- CASP1 (caspase 1)
- COL4A3 (collagen type IV alpha 3 chain)
- COL6A1 (collagen type VI alpha 1 chain)
- ECEL1 (endothelin converting enzyme like 1)
- GNA11 (G protein subunit alpha 11)
- HTR3A (5-hydroxytryptamine receptor 3A)
- IFNA2 (interferon alpha 2)
- POLR1HASP (POLR1H antisense, pseudogene)
- ZNF821 (zinc finger protein 821)
- ZNF83 (zinc finger protein 83)
- ZNF839 (zinc finger protein 839)
- ZNF84 (zinc finger protein 84)
- ZNF93 (zinc finger protein 93)
- ZNHIT1 (zinc finger HIT-type containing 1)
- ZNRF4 (zinc and ring finger 4)
- ZP2 (zona pellucida glycoprotein 2)
- ZRSR2 (zinc finger CCCH-type, RNA binding motif and serine/arginine rich 2)

Set: CPC019 A375 6H-BRD-K60297835-10.0
